Organism: Homo sapiens
Source: ChEA3 benchmark signatures
Content: genes that go down after a single transcription factor is knocked out, knocked down or overexpressed (GEO study)

Genes (108):
AEN, AHCY, AK2, AKAP1, ALDOA, ATIC, BCAT1, BOP1, CACYBP, CAMKV, CCND1, CDH10, CDK4, CDK6, CKB, CLUH, DDX21, DHX37, EEF1A2, EIF4A1, EIF4EBP1, EIF5A, ENO1, FABP5P11, FBRSL1,
FKBP4, GEMIN5, GNB1, GNL3, GRN, HEATR1, HMGA1, HSP90AB1, HSPA1B, HSPA4, HSPA5, HSPA8, HSPA9, HSPB1, HSPD1, HSPE1, IARS1, IVNS1ABP, KNTC1, LDHA, LRPPRC, MAT2A, MCM3, MCM4, MCM7,
MDN1, MLEC, MT-ATP6, MT-CO2, MT-CO3, MT-ND4, MT-ND4L, MTHFD1, MTRNR2L12, MYBBP1A, NAA50, NEFM, NES, NME1-NME2, NOC2L, NOLC1, NOP56, NPM1, NUCLEOLIN, NUP210, PA2G4, PABPC1, PAICS, PFAS, PFDN2,
PGK1, POLE, PPRC1, PRKDC, PSME3, PTDSS1, PTGES3, PYCR1, RAN, RPL7, RPS20, RSL1D1, SCARB1, SET, SLC16A1, SLC1A5, SLC22A5, SLC38A5, SLC39A1, SLC39A14, SLC4A2, SLC7A2, SLC7A5, TFRC, TMED2,
TMEM120B, TNFRSF10B, TUBA1B, USP36, UTP20, WDR3, XPO5, YARS1

Experiment: MYCN SHRNA IMR575 HUMAN GSE80397 24HR RNASEQ DOWN
